AE-15-HA32_10uM
Homo sapiens, Harmonizome dataset NIBR DRUG-seq U2OS MoA Box Gene Expression Profiles

Dose=10uM, (3S,4R)-3-hydroxy-2,2-dimethyl-4-(3-oxocyclopenten-1-yl)oxy-3,4-dihydrochromene-6-carbonitrile (Novartis, 129348)

Link: https://pubchem.ncbi.nlm.nih.gov/compound/129348
Set type: drug perturbation
Association: gene-drug perturbation associations by differential expression of gene following drug perturbation
Measurement: gene expression by RNA-seq

Increased expression (7):
- RHOG (ras homolog family member G)
- RPS27 (ribosomal protein S27)
- TMEM258 (transmembrane protein 258)
- RPS13 (ribosomal protein S13)
- RPL7 (ribosomal protein L7)
- PPDPF (pancreatic progenitor cell differentiation and proliferation factor)
- APRT (adenine phosphoribosyltransferase)
